# KLF10 SIRNA KLF10 HUMAN GSE90566 RNASEQ UP

Organism: Homo sapiens
Source: ChEA3 benchmark signatures
Content: genes that go up after a single transcription factor is knocked out, knocked down or overexpressed (GEO study)

Genes (291):
FAT1, OSGIN2, AHNAK2, KDM5B, CD55, MYH9, PTDSS1, RPS19, FLNA, CCNI, ITGAV, AHCY, KRT81, ATP2A2, TUBB2A, AHNAK, S100A10, TOMM20, CFL1, SLC25A6, PRRC2C, ATP1B3, MAP1B, PABPC1, STIP1,
MT-CYB, HSP90AB1, SLC2A1, GNAS, BAX, EIF3I, PTPRJ, RHOA, NCOR2, DDB1, EIF3F, HNRNPD, PRSS23, PSMD2, GALNT2, NFKBIA, ACTN1, NOTCH3, PRKDC, CTNNA1, GDI1, MPZL1, AKR1C1, MYO10, NEO1,
EPAS1, MT-ND4, CNOT1, THSD4, EHD2, CSNK2A2, PA2G4, LAMB3, VDAC1, MARCHF6, ALDOA, CD9, RPL8, SLC6A6, WDR1, CAPN2, HNRNPM, MRC2, MT-CO3, TUFM, SLC25A5, UNC93B1, CEBPB, LITAF, S100A6,
YWHAZ, RPL38, SEPTIN9, TM9SF3, CDC25B, TNFAIP2, JUP, YBX1, SLC7A5, MORF4L1, TLN1, TUBA4A, PLXND1, IGF1R, RNASE1, ABHD2, EEF2, B4GALT1, STRN4, PYGB, HSPG2, FNDC3B, GPRC5A, CLU, PCBP2,
TGFBI, DSTN, CEACAM6, YWHAQ, CMIP, PCDHB16, RPS11, EZR, VDAC2, CD99, RPLP1, AKAP12, ULK1, ZFAND5, MTPN, CALU, USP9X, NAP1L1, RSPO3, GSR, EPHX1, CALM2, HIF1A, ITGB1, MT-ND4L,
ZMIZ1, NUP210, MEGF9, SDHA, PKM, RPS3, LASP1, PLEC, S100A11, TXNRD1, CHD4, ACTN4, POLR1G, GOT2, UBE2I, PRPF8, CLTC, NCOA3, TTYH3, PRDX1, APP, ENO1, FBL, MT-ATP6, SLC39A6,
PLCD3, PGD, TNFRSF1A, ATP2B1, NOMO1, IGFBP4, SYMPK, EGFR, COL12A1, MT-ND1, DYNC1H1, ACTG1, EIF3H, AKR1B1, MYOF, CCND3, KDELR2, RAN, MDH2, YWHAB, SLC2A3, PLXNB2, NOTCH2, FTH1, SLC7A11,
AGRN, G6PD, SNRNP200, GAPDH, ERGIC1, TSPAN14, TMED2, ABCC3, KRT18, BPNT2, PRRC2B, PCNP, MKI67, HMGA1, HIP1, MGAT5, AHCYL1, PERP, HNRNPL, CCND1, LRP10, HSPB1, WNK1, RPL28, CTSD,
MTRNR2L12, B4GALT5, USP22, ATP1A1, DAG1, CLSTN1, ADAM10, MT-ND3, CDC42BPB, ANXA5, ITGB4, RTN4, AGFG1, GTF2I, MT-CO2, LAMA5, ITPR3, PTGES3, SPTBN1, PDIA4, ABCC1, RPLP2, SRXN1, GPC1, EIF3CL,
ARF1, UBR4, IPO7, PDLIM5, RAB11A, DDX3X, PRR13, YWHAG, GNB1, TNS3, GNS, RPL7A, EEF1A2, SLC1A5, ARHGDIA, PTP4A1, TRIM28, RAD23B, DUSP4, PAQR5, KRT7, CSGALNACT1, S100A4, MAFK, MGAT4B,
LAMB1, EPHA2, CBX5, FLNB, LDHA, KPNA2, PDIA3, SND1, RPS15, ACTR2, KRT8, EIF5A, RACK1, TLE5, KDELR1, TM4SF1, SERPINE1, PTPN11, PFN1, MALL, COL5A2, RNF145, EPN1, RPL3, ACTR3,
NONO, BCL2L1, ATP1B1, ASPH, CDC50A, NPTN, RPL23AP42, STOM, PPP2R1A, GNB2, ACTB, CPLX2, CD81, TNFRSF10B, DDIT4, AFF4
